Organism: Homo sapiens
Source: Harmonizome dataset NIBR DRUG-seq U2OS MoA Box Gene Expression Profiles
Set type: drug perturbation
Association: gene-drug perturbation associations by differential expression of gene following drug perturbation
Measurement: gene expression by RNA-seq

Increased expression (1):
VIM

Decreased expression (15):
- POMGNT1 (protein O-linked mannose N-acetylglucosaminyltransferase 1 (beta 1,2-))
- OPTN (optineurin)
- TM4SF1 (transmembrane 4 L six family member 1)
- TACO1 (translational activator of cytochrome c oxidase I)
- ABCD3 (ATP binding cassette subfamily D member 3)
- TMEM214 (transmembrane protein 214)
- DERPC (DERPC proline and glycine rich nuclear protein)
- WDR6 (WD repeat domain 6)
- MMS19 (MMS19 cytosolic iron-sulfur assembly component)
- ASPH (aspartate beta-hydroxylase)
- CPT2 (carnitine palmitoyltransferase 2)
- PIP4K2C (phosphatidylinositol-5-phosphate 4-kinase type 2 gamma)
- ALDH18A1 (aldehyde dehydrogenase 18 family member A1)
- UMPS (uridine monophosphate synthetase)
- SNRPB2 (small nuclear ribonucleoprotein polypeptide B2)

Gene list: CA-70-EK39_10uM
Dose=10uM, 4-(4-(5,5-Dimethyl-4,5-dihydrothiazol-2-yl)piperazin-1-yl)-6-(2,2,2-trifluoroethyl)thieno[2,3-d]pyrimidine, Inhibitor of MEN1 (Menin);MEN1 inhibitor targeting MEN1 (Novartis, 72201086)
Link: https://pubchem.ncbi.nlm.nih.gov/compound/72201086
